CRCGN015_MCF10A.TP53.M_24H:I02
Homo sapiens, Harmonizome dataset Carcinogenome Chemical Perturbation Carcinogenicity Signatures

benzyl-alcohol 33.32 um perturbation at 24 h in MCF10A.TP53.M (Carcinogenome)

Set type: small molecule perturbation
Association: gene-small molecule perturbation associations by differential expression of gene following small molecule perturbation
Measurement: gene expression by L1000 assay

Increased expression (42):
- KDM5A (lysine demethylase 5A)
- FKBP14 (FKBP prolyl isomerase 14)
- DERA (deoxyribose-phosphate aldolase)
- ECD (ecdysoneless cell cycle regulator)
- DYRK3 (dual specificity tyrosine phosphorylation regulated kinase 3)
- NFKBIE (NFKB inhibitor epsilon)
- SPAG4 (sperm associated antigen 4)
- MAMLD1 (mastermind like domain containing 1)
- NUP133 (nucleoporin 133)
- PKIG (cAMP-dependent protein kinase inhibitor gamma)
- TSEN2 (tRNA splicing endonuclease subunit 2)
- STK10 (serine/threonine kinase 10)
- LGMN (legumain)
- DENND2D (DENN domain containing 2D)
- MOK (MOK protein kinase)
- NOSIP (nitric oxide synthase interacting protein)
- LYN (LYN proto-oncogene, Src family tyrosine kinase)
- SMURF2 (SMAD specific E3 ubiquitin protein ligase 2)
- ETS1 (ETS proto-oncogene 1, transcription factor)
- GSK3B (glycogen synthase kinase 3 beta)
- SRFBP1 (serum response factor binding protein 1)
- PHKG2 (phosphorylase kinase catalytic subunit gamma 2)
- PACSIN3 (protein kinase C and casein kinase substrate in neurons 3)
- NINJ2 (ninjurin 2)
- MAP7 (microtubule associated protein 7)
- SQOR (sulfide quinone oxidoreductase)
- AGBL2 (AGBL carboxypeptidase 2)
- PRR7 (proline rich 7, synaptic)
- AQP9 (aquaporin 9)
- PMS1 (PMS1 homolog 1, mismatch repair system component)
- CCL2 (C-C motif chemokine ligand 2)
- BCL2 (BCL2 apoptosis regulator)
- PRM2 (protamine 2)
- COMP (cartilage oligomeric matrix protein)
- BTAF1 (B-TFIID TATA-box binding protein associated factor 1)
- P4HA1 (prolyl 4-hydroxylase subunit alpha 1)
- SLC6A16 (solute carrier family 6 member 16)
- HSD17B11 (hydroxysteroid 17-beta dehydrogenase 11)
- RIBC2 (RIB43A domain with coiled-coils 2)
- PCYOX1 (prenylcysteine oxidase 1)
- TRMT11 (tRNA methyltransferase 11)
- PLEKHJ1 (pleckstrin homology domain containing J1)

Decreased expression (20):
- TXNDC9 (thioredoxin domain containing 9)
- PCNA (proliferating cell nuclear antigen)
- DYNLT3 (dynein light chain Tctex-type 3)
- SLC35F2 (solute carrier family 35 member F2)
- HMG20B (high mobility group 20B)
- LDHD (lactate dehydrogenase D)
- PPIC (peptidylprolyl isomerase C)
- PDCL3 (phosducin like 3)
- ENOPH1 (enolase-phosphatase 1)
- CLTB (clathrin light chain B)
- CCNB1 (cyclin B1)
- STUB1 (STIP1 homology and U-box containing protein 1)
- COG7 (component of oligomeric golgi complex 7)
- DSG2 (desmoglein 2)
- ARPP19 (cAMP regulated phosphoprotein 19)
- COX7A1 (cytochrome c oxidase subunit 7A1)
- PMM2 (phosphomannomutase 2)
- SUCLA2 (succinate-CoA ligase ADP-forming subunit beta)
- PLCB3 (phospholipase C beta 3)
- RPA3 (replication protein A3)
